# CPC006 HCC515 6H-ingenol 3, 20-dibenzoate-10.0

Organism: Homo sapiens
Source: Enrichr library LINCS L1000 Chem Pert
Set type: genes differentially expressed after treatment with a drug or compound
Resource: https://clue.io/

Up-regulated or higher (197):
AAGAB, ABCA4, ACTG1, ADH1B, AKR1B1, ALDH3A1, ALDH9A1, ALG12, ANKRA2, AP2S1, APBA1, APOE, AQP1, ARHGAP19, ARHGAP22, ARHGAP35, ARHGEF3, ARID5B, ARIH1, ASIC2, ASMTL, ASPH, ATP11A, ATP13A3, ATP1A1,
ATP2B1, ATP2B3, ATP2C1, ATP5F1D, ATXN10, ATXN2L, AURKA, B4GALT4, BAHCC1, BCL11B, BCL2, BCL2L10, BCL6, BCLAF1, BDH2, BIRC2, BMP10, C1orf35, C1QA, C2orf68, CA4, CA7, CACNG4, CACNG5, CAMK1G,
CAPRIN1, CARMIL1, CCDC106, CCL19, CCL5, CCND1, CCR9, CD244, CDC14B, CDC40, CDC42EP4, CDK12, CEP72, CEP76, CEP85, CGGBP1, CGREF1, CHMP1B, CHMP6, CHRNA9, CLCN4, CLCNKB, CLDN15, CLDN7, CLEC1B,
CLEC4M, CLN8, CNMD, CNPY2, COL1A1, COL4A3, CPD, CPN2, CRAT, CST8, CTBP2, DDX18, DDX4, DEXI, DGCR11, DHRS7, DICER1, DIPK2B, DKK3, DLEC1, DPYSL3, DST, EDEM3, EFR3A, EHMT1,
EIF4E, EIF4E2, ELAVL1, EMC7, EN1, EN2, EPHA3, EPOR, ERAP1, ESD, ESR1, EZH2, F11R, FAM149B1, FBXL12, FBXW10B, FGF5, FOXC2, FXYD7, GCAT, GINS4, GLUL, GMCL1, GPX1, GSDME,
GTF2H3, GTF3C2, HDAC6, HEBP1, HERC6, HERPUD1, HKDC1, HLF, HLTF, HNF4A, HNF4G, HNRNPAB, HNRNPM, HOMER2, HOXA1, HSD17B11, HTR5A, ILK, IPO9, ITGA2B, ITGB3, JPT2, KANSL2, KCNJ12, KCNJ3,
KIF2C, KIF5C, KLHL21, LAP3, LIMCH1, MAP7D1, MCM3, MPIG6B, NABP1, NFATC3, NFKBIA, NOS3, NOSIP, NPTN, NR2F6, NRXN2, NXT1, PAX8, PHKB, PIGH, PMM2, PMPCA, PNLIPRP2, PPARG, PPIL2,
PRKAG2, PRY, PTK2B, RAP1GAP, REEP5, RUVBL1, SH3BP5, SIRT3, SLC14A2, SPAG7, SYK, SZRD1, TANC2, TFAP2A, TMCO1, TP53, TRAPPC10, UBE2C, UTP14A, ZC3H7B, ZNF287, ZNF451

Down-regulated or lower (55):
TOX4, LHX1, COPB2, L1CAM, TSLIG2, NRSN2, IKBKE, ENOPH1, TEAD3, CD27, BCAT2, GABBR2, GRID2, DAXX, LSR, COPS7B, DKC1, PCM1, COX7A2, TSR3, OXCT1, CDC14A, ABCC6, GFPT1, COPS8,
IL1R1, STAT5B, DNTTIP2, CD68, B3GALT1, CDC42BPA, NRTN, KCNK5, MFNG, TIMCC, ABCE1, ALMS1, ITGB2, BRD3OS, PPIG, CDC16, ABCC8, TRIM13, WASF3, APOA1, GTF2E2, ADAM18, CDH2, ATXN7L1, C6orf62,
CRB1, CEBPB, ETF1, SKIC2, ARFGAP1
